Silenced gene: FBXO22
Species: Homo sapiens
Database: CM4AI KOLF21J CRISPRi Gene Perturbation Atlas, Harmonizome

Up-regulated genes (372):
ALDH3B1, GPAT2, USP38, MRPS22, CDH10, TTC16, SCN10A, RPS29, OCSTAMP, CHRND, SCNN1B, VTA1, AGAP2, HSPD1, EGFL6, AMBP, MBD3L3, RPS19BP1, MIDEAS, NCAPG2, FBN1, FIMP1, RAD51AP1, GBP3, TSLP,
SFR1, GDPD4, ORM2, ZNF425, RSAD2, SIX2, GNLY, TAF11, LDB3, SAMHD1, TSPAN1, CACNG2, SIGLEC15, CNTF, GNG11, SULT1C3, KY, SFN, PTGDS, PRTN3, GSC2, IL21R, FRG1, TRPV3, CEACAM6,
STC1, NPIPA9, PAPLN, GPR55, FBXO47, DCAF13, TNFRSF13B, SORBS1, PATE4, ADH1A, EVI2A, SACM1L, NCKAP1L, CD83, DUXB, COL20A1, STN1, BMP2K, IGFBP7, TSPAN8, ITGAL, PRXL2C, TCF7L1, MAB21L2, TMF1,
GPT, LRRTM2, CFAP54, PDHX, GLA, RPL34, MT1X, IFIT2, TTC9, HSPB9, ASIC3, GYPE, SLC8B1, CLDN23, SOST, ZNF559, SKOR2, MROH7, RPL38, PCDHGA2, MT1G, LYL1, PRSS38, UPK3B, CYP2C19,
POPDC2, ALDH1A2, CXCL14, PAM16, MT1E, FTO, KLKB1, DRC7, ART1, RPL23, NEFM, PIWIL2, GPR20, C5AR2, HEY2, LGALS9, LHFPL1, ZNF549, CTSF, THEMIS, S100A2, USP12, FABP12, DACT3, PRPSAP2,
FGD6, RUNX3, AGTR1, PARP6, KCNJ8, CCDC3, RPL28, FMOD, CAPRIN2, PAFAH1B3, RPL18, NOX3, CENPO, PNLDC1, AP5M1, PARP3, ZNFX1, NPIPB2, TEX54, VN1R2, RBP1, BAK1, R3HCC1L, SST, TMPRSS4,
GCSAM, PAQR3, IRF2BP1, PRSS53, COQ5, AVPR1A, TOMM7, PAK5, ERVW-1, REV1, KHDC3L, SERPINA11, ETNPPL, BLOC1S1, CCDC9B, APOB, GRM8, TEX11, SPATS1, DDX4, ADIRF, OPTN, ZNF574, CENPE, IL17REL,
WDR43, SULT1A2, DYRK3, BANF1, ABCD2, CYB5A, SYT12, CD80, C8orf89, KCNMB1, TNFRSF12A, NUDT8, EPOP, THPO, ASGR2, TIMP1, PNOC, F2RL3, HTR2C, APOH, ZNF843, SLC7A4, PARP1, SLIRP, VIT,
SPINK6, ITK, MCTS1, MGAM, H3-3A, PLGLB1, UTS2R, EMC1, LRRC63, CDHR4, NSMAF, DHH, SLC51B, SOX4, SLC17A8, LONRF3, MYO9A, IQCJ, NLRP14, EIF3CL, CPSF4L, OR2D2, CLUL1, BANF2, ZGLP1,
ETFB, NMBR, LTBP2, SLC22A8, FAM229A, COL2A1, PCDHGA12, CFAP157, TFE3, MKRN1, MT1H, NPY2R, RBIS, FAIM2, HELZ, TAF2, MAP7D1, PLA2G12B, MAG, ALPG, BPHL, SLAMF1, CTXN2, TRA2B, TRIR,
IL17D, MEOX1, LRRC61, FLI1, ITGB1, S100A10, NLRP9, PLCL2, CDK2, MINAR2, DALRD3, RTL5, PPP1R14C, MAP3K19, EIF4E2, VPS13D, RPS17, IL37, ACSM1, C4orf50, LIMK1, EPX, SULT2A1, HPR, RMP24,
SLA, TMEM108, DNAH8, SLC26A4, PPM1B, CDKN2B, TMEM106C, PTPRQ, FAM90A11, WDR17, SARNP, CXorf58, CHRM4, IL1R1, EBF2, NOTCH2NLB, CLRN1, PRDM12, UGT2B7, GLYAT, CTCFL, SEC24B, SSR1, EDF1, ROMO1,
KMO, GALR2, LURAP1L, CIAO3, TMEM88, GFRAL, PRR15L, PHF21B, XPO4, PATE1, PRDM14, OTUD1, BPIFB1, STXBP5, NPIPB15, HGD, NPIPB8, SAP18, AJM1, MACF1, VSTM2B, ABCF3, ZNF32, SLC2A4, PTPN1,
GAL, SAMD14, CD96, BIK, RHOB, PKLR, FZD1, LIAS, NANOS3, KRT15, EIF2S2, CACNA2D4, FMO5, NHLH1, THEM5, TM4SF19, HSD17B13, KLHL35, VCX, OR14A16, PGBDF, VASH2, LVRN, UNC45B, ELOA2,
CYP4F12, ICAM4, C1QTNF9B, APP, NPFF, ARMC1, TMEM86A, ZNF778, GPR149, ECM2, GSTA2, SMARCAD1, NAP1L1, GOLGA7, PSMB1, YWHAE, PRSS21, CYP2D6, SLC16A11, YBX1, ARR3, CCDC198
